Gene list: CPC006 HCC515 24H-BRD-K89692698-160.0
Species: Homo sapiens
Database: Enrichr library LINCS L1000 Chem Pert
Set type: genes differentially expressed after treatment with a drug or compound
Resource: https://clue.io/

Up-regulated or higher (10):
ADRB3, ALOX5AP, ASRGL1, C2CD5, CALY, CCL25, DLEC1, EEF1D, FRS2, TRIM13

Down-regulated or lower (13):
EED, KIF14, CLTA, CNOT4, HMGCS1, ADGRA2, DFFB, CNIH1, APOA1, AMH, AQP1, EPS8L2, ZNF10
